Regeneration Transcriptome Corticospinal Neurons GSE126957 3
Mus musculus, Enrichr library RNAseq Automatic GEO Signatures Mouse

Study: GSE126957
Set type: genes differentially expressed between conditions of a GEO RNA-seq study

Up-regulated or higher (250):
2310022B05Rik, Abhd4, Ablim2, Abtb3, Acin1, Acsbg1, Acsf2, Acss1, Adamtsl1, Adarb2, Adhfe1, Aff2, Akr1c18, Alcam, Aldh1a2, Aldh1l1, Aldoc, Amd2, Ank1, Anln, Apod, Apoe, Aqp4, Arhgap6, Arhgef6,
Arx, Astn1, Atp1a2, Atp1b2, B3gat2, Bbx, Bcan, Ca2, Hpca, Cacng7, Calb1, Calcoco1, Cald1, Camk2d, Cat, Cbln4, Cbs, Cdh12, Cdh2, Cep290, Chgb, Cited2, Cobl, Cpne2, Creb3l2,
Crhbp, Cryab, Csdc2, Csf1r, Cspg4, Csrp1, Cux1, Cux2, Cyp2d22, Daam2, Dact2, Dbx2, Ddah1, Ddr1, Dgkg, Cit, Dlx1, Dnm3, Ednrb, Efhd1, Enpp2, Epb41l2, Eprs1, Eps8, Erbb4,
Erbin, Ermn, Etnppl, Eya4, Fa2h, Fam107a, Fam181b, Fgf1, Fgfr2, Fmnl1, Fmod, Fto, Gad1, Gad2, Galnt6, Garem2, Gfap, Gja1, Gjb6, Gjc3, Glul, Gm12291, Gm9531, Gnal, Gnb4,
Gpr17, Gpr37, Gpr37l1, Gpr88, Gstm1, H3f3c, H4c4, Hbb-bs, Hepacam, Htr3a, Iars1, Id4, Ifit3b, Igfbp5, Igsf11, Il33, Iqgap2, Irag1, Kcnc1, Kcnc2, Kcnip1, Kcnip2, Kcnj10, Lcat, Leo1,
Lhx6, Ltbp3, Maf, Mafb, Magi1, Mal, Maml2, Marcks, Mfge8, Mme, Mog, Mrtfb, Myrf, Nacc2, Ncoa4, Ncoa6, Ndrg1, Ndrg2, Nefm, Neto2, Nfe2l2, Nherf1, Nosip, Npc1, Cnp,
Nptx1, Npy, Nr2f2, Nr4a2, Nwd1, Nxph1, Olig1, Olig2, Papss2, Pcdhga1, Pde7b, Pdk4, Pdzrn3, Penk, Phgdh, Pla2g7, Plaat3, Plagl1, Pld5, Plekhb1, Plekhg3, Plekhh1, Plp1, Plpp3, Plxnb3,
Plxnd1, Ppfia1, Prdm8, Prelp, Prox1, Psat1, Ptgds, Ptms, Qki, Rab11fip3, Rassf2, Rbms3, Rftn2, Rfx4, Rgs5, Rims3, Rorb, RP23-145I16.3, Rpp25, Sec14l2, Sema3a, Sema5a, Sema5b, Sema6a, Shisa6,
Sirt2, Slc14a1, Slc1a3, Slc25a18, Slc32a1, Slc4a4, Slc6a1, Slc6a11, Snx33, Sobp, Sowaha, Sox1, Sox10, Sox2, Sox6, Sp9, Sparcl1, Sst, Synpr, Tcf7l2, Tcof1, Th, Tmem131, Tmem278, Tmem63a,
Tnfaip8l3, Tox3, Tpp1, Trf, Trim26, Trim28, Trps1, Tspan2, Tst, Ttyh2, Tuba8, Tubb2b, Uba1, Ubash3b, Unc5b, Unc5d, Usp8, Vip, Vps52, Wfs1, Whrn, Wipf3, Zfp521, Zfp536, Zhx2

Down-regulated or lower (250):
1110065P20Rik, A930004D18Rik, Abr, AC149090.1, Akr7a5, Ap1s1, Apobec3, Apold1, Arhgap12, Arl10, Arl15, Arl5b, Arpc4, Asb18, Atg12, Atg7, Azin1, Bahcc1, BC030336, BC031181, Bccip, Bpnt1, Bpnt2, Btg2, C2cd4c,
Cdc50a, Cdkl2, Cdr1, Cebpg, Chd9, Clk1, Cnbd2, Coa7, Coq10b, Cox19, Cpa6, Crip2, Crym, Csnk2a1-ps3, Cxadr, Dcx, Ddx19b, Decr2, Dnajb5, Dnajc14, Doc2a, Dot1l, Dusp3, Dusp6, Egr4,
Eif1ax, Eif3k, Eif4e2, Epm2aip1, Erf, Etnk1, Ets2, Exosc4, Fam199x, Fam219a, Fam53c, Fkbp8, Fos, Fosb, Frmd6, Frrs1l, Ftl1, Fus, Fxyd7, Glrx5, Gm13889, Gm14295, Gm14325, Gm14403, Gm15280,
Gm15772, Gm29216, Gm37515, Gm3883, Gm4366, Gm44503, Gm4631, Gm5884, Gm6206, Gm7536, H2ac15, H2bc15, H2bc24, H2bc3, Haghl, Hcfc2, Heca, Hes1, Hic2, Hk1, Hmgb1, Hmgcs1, Hspa14, Ift25, Ighg1,
Igkc, Insm1, Ints6l, Ireb2, Irf4, Junb, Jund, Klf10, Klf2, Klhl11, Klhl21, Klhl24, Lratd2, Mad2l1, Bap1, Mars2, Mdm4-ps, Me3, Mettl6, Mib1, Miga1, Mn1, Mrps12, mt-Nd1, mt-Nd2,
Mtmr9, Ndfip2, Neurl4, Nipa2, Nop16, Npas4, Npr3, Nr4a3, Nrep, Nsg1, Ntmt1, Nubp2, Nwd2, Ostc, Pank3, Papolb, Pappa2, Pcgf3, Pcnp, Pcyox1, Pmaip1, Pold4, Pou2af1, Ppm1k, Prkcb,
Prmt2, Proz, Psmb4, Ptp4a1, Rab3c, Rab5a, Rabac1, Ramp3, Rbm4, Rnasek, Rnf217, RP24-560O24.2, Rpl10-ps3, Rps2-ps10, Rps3a2, Rps4x, Rps5, Rps6kb2, Rragc, Rtn4rl2, Saa3, Sap18b, Sap30, Scand1, Scn2b,
Sec61a2, Sf3b1, Sfpq, Sft2d1, Skic8, Skp2, Slc25a11, Slc25a36, Slc36a1, Smim13, Smim7, Snhg11, Spin1, Spryd7, Synj2bp, Timmdc1, Tlcd4, Tma7, Tmem167b, Tmem170b, Tmem181b-ps, Tmem222, Tmem234, Tnrc18, Trank1,
Tro, Trp53inp1, Tspan12, Tubb3, Tulp1, Ube2v2, Uchl1, Uhmk1, Vti1b, Wdr77, Yeats2, Zbed6, Zbtb44, Zbtb45, Zdhhc21, Zfp1009, Zfp120, Zfp160, Zfp184, Zfp322a, Zfp329, Zfp35, Zfp420, Zfp451, Zfp458,
Zfp46, Zfp617, Zfp62, Zfp626, Zfp664, Zfp697, Zfp708, Zfp712, Zfp72, Zfp763, Zfp771, Zfp781a, Zfp788, Zfp809, Zfp85, Zfp850, Zfp866, Zfp87, Zfp930, Zfp932, Zfp933, Zfp94, Zfp948, Zfp966, Zfp971
